Organism: Mus musculus
Source: Enrichr library Drug Perturbations from GEO
Set type: genes differentially expressed after treatment with a drug or compound
Resource: http://www.ncbi.nlm.nih.gov/geo/

Up-regulated or higher (280):
Ptgs2, LOC100504837, Lrp5, Lcn2, Saa3, Fcgr4, Wfdc21, Adamtsl2, Trim10, Asb11, Pcbp4, Spi1, Lrp12, Tnfsf9, Tfec, Ido1, Slc6a4, Cebpd, Myh4, Tmem267, Gli1, Trem3, Pgap3, Arhgap22, 3830403N18Rik,
Adamts1, Alg13, Camk2n2, Plpp7, Wdtc1, Gm26688, Foxs1, LOC432459, Ankrd33, Ccr1, Ankrd23, Slfn4, Ampd1, Capn3, Tatdn2, Slc16a3, Itgam, Egr1, Sh3bp1, Pcgf1, Adss1, Kcne4, Mybpc2, Ppp1r15a, Was,
Ifitm6, Lmod3, Dusp5, Slc11a1, Chil4, Tlr13, Plk3, Areg, Cyp4f39, Lrg1, Tent5b, 1110046J04Rik, Cd33, Fpr2, Gypa, Rpl3l, Leo1, Casq1, Col1a1, Cxcl13, Atf3, Mup7, Dtx3, Cd300lf, Hepacam2,
Mmp14, Il1b, Adamtsl4, Fbln7, Pygm, Lactb, Timd4, Ryr1, Proca1, H3c15, Ccn5, Zfp36, 8430426J06Rik, Hjv, Cxcl1, Socs3, Anpep, Neb, Cd83, Bcl3, D14Ertd24e, Stfa2l1, Egr2, LOC100048884, Fbp2,
Gjb6, Fos, Fabp12, Bmal1, Csf2rb2, Mss51, Nmrk2, Meis3, Galnt12, Pla2g7, Tspan11, Arg2, Mmp3, Dxz4, Il6, Ncf1, Lrrc20, Ssh3, Krt79, Junb, Serpina3g, Spp1, S100a9, Marco, Pira1,
Thbs1, Ckm, Rgs1, Noct, Pirb, Tle5, 2410137M14Rik, Csrnp1, Fosb, Maff, Tnnt3, Itgbl1, Gzmb, Cd274, Atp2a1, Grhl1, Csf3r, Hesx1, Emilin1, Cdk5rap1, Cep250, Tpm2, Dusp23, Apobr, Has1,
Acbd7, BC048403, Penk, Cst6, Tmem59l, Cdkn1a, Myh2, Acod1, C130057M05Rik, Mettl27, Mt2, Tinagl1, Mmp19, 4930592A05Rik, Plekho2, Cd5l, Nfil3, Dusp1, Ppm1m, Zdhhc1, Tmem252, Ppp1r3d, Rhd, Spon2, Myl1,
Myot, Acta1, Rrp12, Wt1, Mmp8, Igkv4-72, Eno3, Fancg, Cyp26b1, Clmp, Cxcl2, Mmp9, Msr1, Pvalb, Fam3b, Tnnc2, Gm13889, Capn1, Mylk4, 9030404E10Rik, Shisa4, Asb5, Coxfa4l3, Actn3, S100a8,
Timp1, Cd99, 2610317O13Rik, Lilrb4a, P4ha1, Snhg4, Eln, Ms4a8a, Apold1, Nfe2, Gm12359, Rccd1, Pappa2, Trim30b, Tnni2, 5033430I15Rik, Gda, Cd14, Cd300lb, Npm3-ps1, Ces2b, Them6, Nfkbiz, Cebpb, Prmt8,
Olfm2, Mthfd2, Fosl2, Egr3, Eepd1, Fpr1, Myoz1, 9330161L09Rik, Ier2, Clec4d, Gale, Zmynd15, Gm5148, Yars1, Lppos, Gpsm3, Gpr171, Pglyrp1, Nr4a1, Tpd52l1, Bcat2, Tmod4, Mylpf, Cacna1s, Myh1,
Snta1, Hspa1a, Wfdc17, Ocel1, Amz1, Tnfrsf12a, Pla1a, Ccl8, Glipr2, Ch25h, Jchain, Clec4e, Camp, Cdkn1c, Mrln, Irs2, Klra17, Ghdc, C78228, Nuak2, Serpina3n, Fcna, Tlr2, Dppa3, Il1r2,
P2ry13, BC038331, Trem1, Mageh1, Zfpm1

Down-regulated or lower (320):
1110019D14Rik, 1110028F18Rik, 1700001G11Rik, 1700012B07Rik, 1700022A21Rik, 1700120K04Rik, 2310057B04Rik, 2310066F23Rik, 2700089I24Rik, 2810459M11Rik, 3830612M24, 4833423F13Rik, 4921519G19Rik, 4930442G10Rik, 4930579F01Rik, 4933411K16Rik, 5330406M23Rik, 5830427D02RIK, 6330417A16Rik, 6720475J19Rik, 9030622O22Rik, 9130004J05Rik, A430108E01RIK, AA415038, Aadac,
Aass, Abcb11, Adh7, Adig, Adipoq, Adprhl1, Adrb2, Adtrp, Ahsg, AI956758, Airim, Akr1c18, Akr1c6, Aldh1b1, Aldh6a1, Aldob, Alms1, Alyref2, Ambp, Amy1, Angptl3, Aplnr, Apoa1, Apoa2, Apoa5,
Apob, Apoc1, Apoc3, Apof, Apoh, Apom, Apon, Arg1, Arxes1, Asgr1, Bnc1, Tat, AU014972, AU040972, AW556556, Azgp1, B230214O09Rik, Bank1, BB144871, Bhmt, Blk, Blnk, Bpifa1, Bpifb1, Bpnt1,
C4bp, C80068, C8a, C8b, C8g, Ca3, Cadm4, Calml3, Catsperz, Cd8b1, Cd96, Cdh26, Ces1c, Ces1f, Ces1g, Ces2a, Ces3b, Cfd, Cfi, Chad, Chdh, Chst8, Cidea, Cilp2, Cldn4,
Cnmd, Comp, Corin, Cox8b, Cps1, Cry1, Cyp1a2, Cyp2a12, Cyp2a5, Cyp2c23, Cyp2c29, Cyp2c37, Cyp2c54, Cyp2c68, Cyp2c70, Cyp2d10, Cyp2d26, Cyp2d9, Cyp2e1, Cyp2j5, Cyp3a11, Cyp3a25, Cyp4a12a, Cyp4f14, Cytl1,
D19Ertd409e, D530037H12Rik, D7Wsu130e, Dbp, Dgat2, Crp, Dnhd1, Doc2g, Drc12, Dync1li1, Hlf, Ephx2, Eppk1, Erg, Etnk2, F13b, F2, F9, Fabp4, Fabp7, Fam216b, Fam236e, Fam3d, Fat2, Fbp1,
Fcrla, Fga, Fgb, Fgg, Fgl1, Fhod3, Foxa1, Gc, Gkn2, Gm1123, Gm11346, Gm13526, Gm17455, GM19491, Gm2223, Gm4354, Gm4850, Gnmt, Gpr18, Gprasp2, Grik4, Gsta2, Gsto1, H1f8, H2ac23,
Hal, Hpd, Hpx, Hs3st3a1, Hsd17b2, Hsd3b5, Ifna1, Itih2, Itih3, Izumo1r, Kbtbd4, Keg1, Klk1b5, Klkb1, Kmo, Kng1, Krt15, Lcat, Lcn12, Lect2, Lgr6, LOC100504128, Lratd1, Lrrc34, Lsm14b,
Ltb, Ltf, Lum, Ly6d, Lypd2, Malat1, Mat1a, Mbl2, Mdk, Mgmt, Mirlet7d, Mlana, Mns1, Mtarc1, Mtmr4, Muc16, Muc5b, Mug1, Mug3-ps, Mup2, Mybphl, Myh6, Myl7, Mylk3, Myo7b,
Napepld, Nat8f2, Neat1, Net1, Nkx6-1, Nppa, Nr3c2, Hrg, Oas1h, Omd, Omg, Orm1, Otc, Otx1, Pah, Pck1, Per2, Pigg, Plg, Plin4, Plp1, Rbp4, Pramel13, Proc, Psg23,
Ptprcap, Pzp2, Rbm20, Rdh14, Rdh7, Reg3g, Retn, Rgn, Saa1, Scgb3a1, Sdsl, Serpina1a, Serpina1b, Serpina1d, Serpina3k, Serpina6, Serpina9, Serpinc1, Serpinf2, Slc10a1, Slc17a3, Slc22a1, Slc27a2, Slc27a5, Slc3a1,
Slc4a9, Slco1a1, Slurp1, Smim5, Smoc1, Sncg, Snorc, Sp3, Spag4, Spib, Spmip6, St8sia6, Stra6l, Sult1d1, Sult2a8, Tcap, Tdo2, Tff2, Tfr2, Tgtp1, Thrsp, Tmc5, Tmem45b, Tnfrsf13c, Tnni3,
Tspan4, Ttr, Txnip, Ucp1, Ugt2a3, Ugt2b1, Ugt2b34, Ugt2b36, Ugt2b5, Ugt3a2, Uox, Upb1, Vtn, Wee1, Wnt10b, Zfp112, Zfp169, Zfp346, Zfp748, Zfp955a

Set: SODIUM ARSENITE 443495 mouse GSE11056 sample 3361
Study: GSE11056
